Organism: Homo sapiens
Source: ChEA3 benchmark signatures
Content: genes that go up after a single transcription factor is knocked out, knocked down or overexpressed (GEO study)

Genes (491):
ABCA1, ACIN1, ACLY, ACTB, ACTG1, ACTN1, ACVR2B, ADAM10, ADAM19, ADAM9, ADAMTS12, ADAMTS19, ADAR, ADD3, ADGRL3, ADM, AFDN, AFF4, AFP, AGO1, AGRN, AHCY, AHNAK, AKAP12, AKAP9,
ALDH1A1, ALPK3, AMOT, AMOTL1, AMOTL2, ANKRD17, ANXA2, ANXA3, ANXA5, AP2B1, APELA, APLP2, APOA1, APOA2, APOB, APOC1, APOE, APP, ARHGAP28, ARHGAP5, ATF4, ATF7IP, ATP13A3, ATP1A1, ATP2B1,
ATRX, ATXN7L3B, B4GALT4, BCAT1, BCLAF1, BCR, BIRC6, BLOC1S6, BLTP1, BLTP3A, BMP2K, BMP6, BPTF, BRWD1, BZW1, CADM1, CALD1, CALM1, CALM3, CALR, CANX, CCDC141, CCND2, CCNG1, CD24,
CDC42EP3, CDH2, CDH6, CDKN1C, CDV3, CEP350, CERS2, CGN, CHD4, CHD7, CHST3, CHST9, CKB, CLIP1, CLTC, CNN3, CNOT1, COL18A1, COL4A1, COL4A2, COL4A5, COL4A6, COPA, COPB1, CREB3L2,
CSDE1, CSPP1, CTNNA1, CTNNB1, CTSV, CUBN, DAG1, DBN1, DCPH1, DDB1, DDX17, DDX3X, DDX52, DDX6, DENND2C, DHCR24, DLEC1, DNAJC10, DNAJC15, DOCK1, DPP4, DPYSL3, DSP, DST, DUSP9,
DYNC1H1, EEF1A1, EEF1G, EEF2, EFNB2, EIF3C, EIF4B, EIF4EBP2, EIF4G1, EIF4G2, EIF5, EIF6, ENAH, ENO1, EPCAM, EPHA4, EPRS1, ERBB4, ERBIN, ERRFI1, EXPH5, EXT1, EZR, F11R, FADS2,
FAM107B, FARP1, FAT1, FAT3, FGB, FGD6, FGFR1, FGFR2, FGFR3, FGFR4, FLNA, FLNB, FLRT2, FLRT3, FMNL2, FN1, FNBP1L, FNDC3B, FRAS1, FREM2, FRZB, FSCN1, FST, FTH1, FTL,
FZD4, G3BP1, GCN1, GDI2, GFPT1, GJA1, GLUD1, GLUL, GOLGA4, GOLGB1, GPC3, GPD2, GPRC5B, GSTP1, GTF2I, GTF2IP4, GULP1, HABP2, HDLBP, HECTD1, HELZ, HIF1A, HIPK2, HMGA1, HMGCR,
HMGCS1, HNF4A, HNRNPA1, HNRNPA2B1, HNRNPC, HNRNPF, HNRNPH1, HNRNPK, HNRNPU, HSP90AA1, HSP90AB1, HSP90B1, HSPA4, HSPA5, HSPA8, HSPD1, HSPG2, HUWE1, HYCC1, HYOU1, IARS1, IDH1, IGF2BP1, IGF2R, IGFBP5,
IL6ST, ILF3, INPP5F, IQGAP1, ITGAV, ITGB1, JADE1, KCNJ16, KDM1A, KDM4C, KDM5B, KIAA1328, KIF1A, KIF1C, KPNA5, KPNB1, KRT19, KTN1, LAMA1, LAMA5, LAMB1, LARP1, LARP7, LASP1, LDHB,
LIFR, LIN28A, LPP, LRBA, LRP2, MACF1, MAGED1, MAN2A1, MAP4, MAP4K4, MARCKS, MARCKSL1, MBNL3, MCC, MDK, MDM2, MED13, MED13L, MIPOL1, MLEC, MORC4, MPZL1, MRS2, MSMO1, MT-CO2,
MT-TP, MTRNR2L1, MTRNR2L12, MYH10, MYH9, MYO1B, MYO9A, MYOF, NACA, NAP1L1, NEDD4, NEDD4L, NIPSNAP1, NKTR, NONO, NPEPPS, NPM1, NR6A1, NSD1, NUCLEOLIN, NUDT21, NUDT4, NUFIP2, OCLN, P4HA1,
P4HB, PABPC1, PALM2AKAP2, PANK3, PAPSS1, PARD6B, PAWR, PCYT2, PDE5A, PDIA3, PDIA6, PDZK1, PEBP1, PHACTR2, PHLDB2, PIK3C2A, PITX2, PLCG1, PLEC, PNPT1, PPFIBP2, PRDX1, PRKDC, PROM1, PRPF40A,
PRR13, PRRC2B, PRRC2C, PTAR1, PTBP1, PTK2, PTMA, PTPN13, PTPN14, PTPRF, PTTG1IP, PUM1, PXDN, PYGB, RAB11FIP4, RAB3B, RABL6, RACK1, RAD23B, RANBP2, RAPGEF2, RCN1, RDX, RESF1, RNF213,
RO60, RPAP2, RPL11, RPL12, RPL13A, RPL14, RPL17, RPL19, RPL27A, RPL3, RPL4, RPL5, RPL6, RPL7A, RPLP0, RPS17, RPS18, RPS2, RPS3, RPS3A, RPS6, RPS8, RRBP1, RTN4, RYK,
S100A10, S100A11, S100A13, SACK1F, SAR1A, SBNO1, SEC31A, SEMA3E, SEMA6A, SEPTIN11, SEPTIN9, SERBP1, SERPINE2, SERPINH1, SESN3, SET, SF3B1, SFPQ, SFRP1, SFT2D2, SINHCAF, SIPA1L2, SKIL, SKP2, SLC22A3,
SLC22A5, SLC25A21, SLC2A3, SLC39A14, SLC3A2, SLC7A5, SLC7A7, SMAD4, SMAD6, SMARCC1, SMC3, SMG1, SMG1P3, SND1, SOD2, SON, SOX4, SPARC, SPART, SPTAN1, SPTBN1, SPTLC3, SRRM2, SRSF11, SSBP3,
STX3, SULF2, SURF4, SYNCRIP, SYNE2, SYTL5, TAF1D, TAGLN, TAOK1, TARS1, TBC1D8B, TBX3, THRAP3, TJP1, TJP2, TLE5, TLN1, TLN2, TMBIM6, TMEM123, TMEM135, TMEM45A, TMSB10, TMSB4X, TNFRSF21,
TNPO1, TOP2B, TOR1AIP2, TPM3, TPM4, TPR, TPT1, TRAM1, TRIM28, TRIM71, TRIP12, TSPAN14, TTC3, TTR, TUBA1A, TUBA1C, TUBB2A, TUBB2B, TXNRD1, UBC, UBR4, UCHL1, USP22, USP34, UTRN,
VCAN, VCP, WNK1, WWC2, XRCC5, YAP1, YBX1, YTHDC1, YWHAE, YWHAZ, ZBTB10, ZNF121, ZNF638, ZNF761, ZNF826P, ZNF91

Experiment: ZNF503 SHRNA H1 HUMAN GSE69618 DAY6 RNASEQ UP
